Set: LPL
Organism: Homo sapiens
Source: Harmonizome dataset CM4AI KOLF21J CRISPRi Gene Perturbation Atlas
Set type: gene perturbation
Association: gene-gene perturbation associations by differential expression of gene A following perturbation of gene B
Measurement: gene expression by RNA-seq
lipoprotein lipase. LPL encodes lipoprotein lipase, which is expressed in heart, muscle, and adipose tissue. LPL functions as a homodimer, and has the dual functions of triglyceride hydrolase and ligand/bridging factor for receptor-mediated lipoprotein uptake. Severe mutations that cause LPL deficiency result in type I hyperlipoproteinemia, while less extreme mutations in LPL are linked to many disorders of lipoprotein metabolism. [provided by RefSeq, Jul 2008] (NCBI Entrez Gene Database, 4023)

Increased expression (194):
EIF4E1B, LOC112694756, SPDYE2B, DRC5, CIB4, PGA3, SH2D6, GPR33, CLCA4, RPS7, BTNL2, FCMR, ABCA9, GPAT2, RTL5, LGR5, ITK, GALR3, NUTM2G, B3GNT9, XPNPEP2, DYNAP, FAM3D, CELF6, HNF4A,
SLC26A9, PLVAP, FAM32A, UPK3B, JKAMP, CFHR3, LAPTM5, PLIN1, WNT8B, ADAT3, SMIM5, INIP, FSCN2, PTGER4, POSTN, GFI1, TRAM2, MYOM3, FOLR3, GJB3, OR2AG1, SKOR1, OR10A6, FABP1, PLIN4,
TXNDC2, SNRPN, REG4, ALX4, SPATA3, EIF2S3B, CCN3, HTD2, ATP5MC2, DNAI7, ANKRD40CL, CCDC187, DIPK1C, MPIG6B, H1-8, H2BW2, CFAP299, SERTM2, SRARP, CIMAP1C, TCERG1L, SPATA31C1, CATSPERD, TLR6, PDE1B,
SPDYC, FOXI2, CDKN2A, MS4A13, SAA2, ALG10B, ROPN1, HNF1B, SYT15, SDR16C5, BDKRB1, OR1C1, TMPRSS4, APOBEC3H, FAM240C, OR52N4, CALHM1, CAMK2A, LCN1, NRK, ANKRD60, SYNE3, KCNA6, GAGE10, FNDC8,
KCNC2, CEACAM16, OR1B1, PRSS54, ANKRD33, CARD9, NUTM2A, ACTR3C, FAM177B, MAB21L2, ISL2, SLC17A3, SYT5, DRC7, NPY2R, MEPE, MOS, LHX2, B4GALNT2, SIGLEC15, ARL13A, KCNV1, CFAP47, NCAPH2, GRIN3A,
CYP26B1, COMP, ANKRD55, NUDT16, B3GNT8, OR51I2, TLDC2, RAB7B, IL17B, ASCL2, WFDC11, SPDEF, ARSH, CYP4A22, ZNF804A, ITIH2, RNF39, MPP4, ASGR2, DIO3, TEX35, GRAP2, MLC1, C10orf90, TMEM45B,
SF1, ANKRD2, ASGR1, CHAD, IRX1, CPED1, EARS2, GAREM2, GLI2, PLEKHA8, SOCS6, ARMCX4, VWA7, RNF115, THOC3, MROH5, STAB1, SGPP2, C11orf96, SPICE1, NAA10, HPCAL4, PPP2R2A, SLC37A4, GABARAPL2,
CPAP, SHROOM1, KYNU, MYL12A, UXT, CCNJ, ATP5MJ, NLRC4, SDHAF3, MLXIP, DYNLL1, ZNF12, PLIN5, BORCS5, BET1L, LPAR2, ABCA1, FOCAD, CAPZA2

Decreased expression (88):
- SMCO2 (single-pass membrane protein with coiled-coil domains 2)
- KLK14 (kallikrein related peptidase 14)
- LCP1 (lymphocyte cytosolic protein 1)
- NSG2 (neuronal vesicle trafficking associated 2)
- FBXO36 (F-box protein 36)
- C10orf105 (chromosome 10 open reading frame 105)
- LPL (lipoprotein lipase)
- ENPP3 (ectonucleotide pyrophosphatase/phosphodiesterase 3)
- IDH2 (isocitrate dehydrogenase (NADP(+)) 2)
- BTC (betacellulin)
- SLC16A6 (solute carrier family 16 member 6)
- RAF1 (Raf-1 proto-oncogene, serine/threonine kinase)
- LCN12 (lipocalin 12)
- OXCT2 (3-oxoacid CoA-transferase 2)
- EHBP1L1 (EH domain binding protein 1 like 1)
- PKN2 (protein kinase N2)
- MYO1E (myosin IE)
- CHRNB3 (cholinergic receptor nicotinic beta 3 subunit)
- SERTM1 (serine rich and transmembrane domain containing 1)
- ZCWPW1 (zinc finger CW-type and PWWP domain containing 1)
- CPLANE2 (ciliogenesis and planar polarity effector complex subunit 2)
- PLPP4 (phospholipid phosphatase 4)
- PLN (phospholamban)
- ESCO2 (establishment of sister chromatid cohesion N-acetyltransferase 2)
- MAGIX (MAGI family member, X-linked)
- TAF11 (TATA-box binding protein associated factor 11)
- SLC22A8 (solute carrier family 22 member 8)
- TUBA4B (tubulin alpha 4b)
- TACR2 (tachykinin receptor 2)
- CNOT2 (CCR4-NOT transcription complex subunit 2)
- SNAP47 (synaptosome associated protein 47)
- FARP2 (FERM, ARH/RhoGEF and pleckstrin domain protein 2)
- C3orf80 (chromosome 3 open reading frame 80)
- FAM78A (family with sequence similarity 78 member A)
- DHFR2 (dihydrofolate reductase 2)
- TGM1 (transglutaminase 1)
- GOLGA8T (golgin A8 family member T)
- SH2D4B (SH2 domain containing 4B)
- SLA (Src like adaptor)
- CDC42EP1 (CDC42 effector protein 1)
- APOH (apolipoprotein H)
- PCDHA11 (protocadherin alpha 11)
- EMILIN1 (elastin microfibril interfacer 1)
- CST1 (cystatin SN)
- GBA3 (glucosylceramidase beta 3 (gene/pseudogene))
- CXCR5 (C-X-C motif chemokine receptor 5)
- TM9SF3 (transmembrane 9 superfamily member 3)
- NUTM2E (NUT family member 2E)
- NLRP6 (NLR family pyrin domain containing 6)
- GCNT7 (glucosaminyl (N-acetyl) transferase family member 7)
- MFNG (MFNG O-fucosylpeptide 3-beta-N-acetylglucosaminyltransferase)
- KCNK15 (potassium two pore domain channel subfamily K member 15)
- RNLS (renalase, FAD dependent amine oxidase)
- RC3H2 (ring finger and CCCH-type domains 2)
- KDM5B (lysine demethylase 5B)
- TSPAN2 (tetraspanin 2)
- TSPAN33 (tetraspanin 33)
- C1orf54 (chromosome 1 open reading frame 54)
- KCMF1 (potassium channel modulatory factor 1)
- GARIN1B (golgi associated RAB2 interactor 1B)
- ANO6 (anoctamin 6)
- SIRAL2 (SIR2 antiphage like 2)
- AGA-DT (AGA divergent transcript)
- SLC12A8 (solute carrier family 12 member 8)
- WBP2NL (WBP2 N-terminal like)
- PTAFR (platelet activating factor receptor)
- ZNG1F (Zn regulated GTPase metalloprotein activator 1F)
- ZNF624 (zinc finger protein 624)
- STYK1 (STY kinase 1)
- ABCC3 (ATP binding cassette subfamily C member 3)
- ANKUB1 (ankyrin repeat and ubiquitin domain containing 1)
- DPP4 (dipeptidyl peptidase 4)
- SYCP3 (synaptonemal complex protein 3)
- ZNF384 (zinc finger protein 384)
- MB21D2 (Mab-21 domain containing 2)
- IRS2 (insulin receptor substrate 2)
- LMNB1 (lamin B1)
- STON1 (stonin 1)
- SLC38A6 (solute carrier family 38 member 6)
- GLP1R (glucagon like peptide 1 receptor)
- MMP14 (matrix metallopeptidase 14)
- PYCR2 (pyrroline-5-carboxylate reductase 2)
- HACL2 (2-hydroxyacyl-CoA lyase 2)
- VPS53 (VPS53 subunit of GARP complex)
- SPDYE2 (speedy/RINGO cell cycle regulator family member E2)
- CLASP2 (cytoplasmic linker associated protein 2)
- C8orf58 (chromosome 8 open reading frame 58)
- ALDH18A1 (aldehyde dehydrogenase 18 family member A1)
